# CPC002 HCC515 24H-pca 4248-10.0

Organism: Homo sapiens
Source: Enrichr library LINCS L1000 Chem Pert
Set type: genes differentially expressed after treatment with a drug or compound
Resource: https://clue.io/

Up-regulated or higher (39):
- CPN2 (carboxypeptidase N subunit 2)
- ADRA1A (adrenoceptor alpha 1A)
- HTR5A (5-hydroxytryptamine receptor 5A)
- CD4 (CD4 molecule)
- ATP2B1 (ATPase plasma membrane Ca2+ transporting 1)
- ALG12 (ALG12 alpha-1,6-mannosyltransferase)
- IL16 (interleukin 16)
- GRWD1 (glutamate rich WD repeat containing 1)
- CALM1 (calmodulin 1)
- ANKRD12 (ankyrin repeat domain 12)
- DDX19A (DEAD-box helicase 19A)
- EIF1AX (eukaryotic translation initiation factor 1A X-linked)
- EP300 (EP300 lysine acetyltransferase)
- CLN3 (CLN3 lysosomal/endosomal transmembrane protein, battenin)
- CLNS1A (chloride nucleotide-sensitive channel 1A)
- ASMT (acetylserotonin O-methyltransferase)
- ERGIC3 (ERGIC and golgi 3)
- DNAJB4 (DnaJ heat shock protein family (Hsp40) member B4)
- CCDC85B (coiled-coil domain containing 85B)
- CASKIN2 (CASK interacting protein 2)
- EDEM3 (ER degradation enhancing alpha-mannosidase like protein 3)
- CFLAR (CASP8 and FADD like apoptosis regulator)
- GALNT10 (polypeptide N-acetylgalactosaminyltransferase 10)
- ARSD (arylsulfatase D)
- ARHGAP35 (Rho GTPase activating protein 35)
- AMZ2 (archaelysin family metallopeptidase 2)
- WBP1L (WW domain binding protein 1 like)
- ATF4 (activating transcription factor 4)
- USP6NL (USP6 N-terminal like)
- GPR22 (G protein-coupled receptor 22)
- TRIM13 (tripartite motif containing 13)
- HEMK1 (HemK methyltransferase 1, mitochondrial release factors N(5)-glutamine)
- MAPKBP1 (mitogen-activated protein kinase binding protein 1)
- FN1 (fibronectin 1)
- CEBPD (CCAAT enhancer binding protein delta)
- CD81 (CD81 molecule)
- CASP6 (caspase 6)
- KCNF1 (potassium voltage-gated channel modifier subfamily F member 1)
- CACNB2 (calcium voltage-gated channel auxiliary subunit beta 2)

Down-regulated or lower (35):
- ACOX1 (acyl-CoA oxidase 1)
- ACSBG1 (acyl-CoA synthetase bubblegum family member 1)
- ADAMTS7 (ADAM metallopeptidase with thrombospondin type 1 motif 7)
- AGGF1 (angiogenic factor with G-patch and FHA domains 1)
- AKR1C3 (aldo-keto reductase family 1 member C3)
- AP1M2 (adaptor related protein complex 1 subunit mu 2)
- AP3S2 (adaptor related protein complex 3 subunit sigma 2)
- ATP2A3 (ATPase sarcoplasmic/endoplasmic reticulum Ca2+ transporting 3)
- AVEN (apoptosis and caspase activation inhibitor)
- BAD (BCL2 associated agonist of cell death)
- BTD (biotinidase)
- CEP85 (centrosomal protein 85)
- CHRNA4 (cholinergic receptor nicotinic alpha 4 subunit)
- CIAO3 (cytosolic iron-sulfur assembly component 3)
- DDX18 (DEAD-box helicase 18)
- DKC1 (dyskerin pseudouridine synthase 1)
- DMD (dystrophin)
- DYRK2 (dual specificity tyrosine phosphorylation regulated kinase 2)
- EVL (Enah/Vasp-like)
- FGFR3 (fibroblast growth factor receptor 3)
- GP9 (glycoprotein IX platelet)
- GRAMD1C (GRAM domain containing 1C)
- GUCY1B1 (guanylate cyclase 1 soluble subunit beta 1)
- HMBS (hydroxymethylbilane synthase)
- IMPDH1 (inosine monophosphate dehydrogenase 1)
- IPO7 (importin 7)
- KNG1 (kininogen 1)
- LAG3 (lymphocyte activating 3)
- MPP3 (MAGUK p55 scaffold protein 3)
- NENF (neudesin neurotrophic factor)
- PRPF18 (pre-mRNA processing factor 18)
- PSME2 (proteasome activator subunit 2)
- SATB1 (SATB homeobox 1)
- TEAD3 (TEA domain transcription factor 3)
- ZMIZ1 (zinc finger MIZ-type containing 1)
